BRD-K93918653_quizartinib_MCF7_24_h_3.33_um
Homo sapiens, Harmonizome dataset LINCS L1000 CMAP Signatures of Differentially Expressed Genes for Small Molecules

Set type: small molecule perturbation
Association: gene-small molecule associations by differential expression of gene following small molecule perturbation
Measurement: gene expression by L1000 assay

Increased expression (36):
CCL18, TRIM22, CD9, DDIT4, RND3, HOXB2, 1060P11.3, SLC2A3, SERINC5, CRIM1, SLC1A3, DUSP4, SEL1L3, TRAF5, TPM2, AMDHD2, ENC1, DIPK1A, BMP4, SPTLC2, GDF15, AMFR, GPX1, RARRES1, XIST,
ALCAM, COL11A1, DAB2, TFAP2B, CYP1B1, BNIP3L, DACH1, PIP, SQSTM1, SFN, HOXB6

Decreased expression (21):
- CCL20 (C-C motif chemokine ligand 20)
- COX17 (cytochrome c oxidase copper chaperone COX17)
- CP (ceruloplasmin)
- CPE (carboxypeptidase E)
- CPS1 (carbamoyl-phosphate synthase 1)
- FCGBP (Fc gamma binding protein)
- GALC (galactosylceramidase)
- GALNT2 (polypeptide N-acetylgalactosaminyltransferase 2)
- GPX3 (glutathione peroxidase 3)
- ITM2A (integral membrane protein 2A)
- LSM5 (LSM5 homolog, U6 small nuclear RNA and mRNA degradation associated)
- MAFB (MAF bZIP transcription factor B)
- MARCKS (myristoylated alanine rich protein kinase C substrate)
- NBN (nibrin)
- NUP62 (nucleoporin 62)
- PXMP2 (peroxisomal membrane protein 2)
- RPS4Y1 (ribosomal protein S4 Y-linked 1)
- SDC2 (syndecan 2)
- SPON2 (spondin 2)
- TCN1 (transcobalamin 1)
- TXNIP (thioredoxin interacting protein)
